Silenced gene: RAB41
Species: Homo sapiens
Database: CM4AI KOLF21J CRISPRi Gene Perturbation Atlas, Harmonizome

Up-regulated genes (234):
ABHD5 ACTC1 AHNAK ALLC ANGPTL3 ANXA1 APOL3 AQP3 ARHGAP15 ARHGAP20 ARHGDIB ARHGEF25 ARMC12 ASH1L ATP5ME AVP B3GNT6 BARX1 BEND2 BRDT BTBD19 C11orf91 C1orf50 C6orf163 C6orf58
C8orf48 CCDC121 CCDC27 CCDC92B CCDC93 CCL27 CCN5 CD68 CD8B CDH22 CELA2A CERKL CFAP299 CFAP97D2 CHCT1 CHRNA6 CKM CLCNKB CLIC1 CLIC5 COG2 COL25A1 COL9A2 COX7B2 CPED1
CSGALNACT1 CXCL16 CYFIP1 CYP2E1 DEFB131B DENND6B DGAT2L6 DGCR6 DIO1 DNAAF6 DNAJC24 DUSP29 EGR2 EPX FAM163A FATE1 FBXO39 FCGR2A FDXACB1 FGFBP1 FN1 FRK GAPDHS GATA6 GJA3
GJC2 GLT6D1 GMPPB GMPR2 GPLD1 GPR171 GPR61 GPR68 GPRC6A GRIN1 GRM6 GUCA1A H1-8 HHIPL2 HHLA2 HSPA1L HTR1B IFT38 IGFBP7 IHH IL1B IL31RA IL32 INHBB IRF7
ISYNA1 ITLN1 KCNK9 KCNV1 KLF12 KLHL1 KLHL35 KLHL42 L1TD1 LCE7A LIMD1 LOC124902436 LOC124903233 LONP1 LRRC10B LRRC24 LRRC43 LRRC55 LRRC72 MAGEC3 MARCHF11 MARK1 MICU1 MLN MMP3
MOV10L1 MRC1 MRLN MRM2 MS4A4E MSR1 MTCP1 MYBPHL MYH13 MYH7B MYLK2 MYOCOS MYT1 NAPSA NBPF15 NFE2 NFIX NOD2 NOTCH2NLR NPC1L1 NPHS2 NPSR1 NT5DC4 NTRK2 NUDT16
OR10K2 OR2C3 OR9Q1 OSR2 OSTN PADI3 PAX6 PCDHB12 PCDHGA11 PDIA2 PDZRN4 PFKFB4 PIK3C2G PLA2G7 PRDM16 PRKAR1A PRRG4 PRSS55 PVRIG R3HDML RANGAP1 RASSF8 RHOJ RNASE11 RS1
RSPRY1 SARM1 SCGN SEL1L2 SERPINB2 SGCG SHBG SIM1 SLC22A13 SLC22A8 SLC25A34 SLC27A5 SLC2A7 SLC35D3 SLC6A1 SLC6A18 SNX31 SPATA22 SPATA31E1 SPATA31G1 SRRD ST8SIA4 STARD13 STARD6 STEAP4
SULT2A1 SVOP SWAP70 TACR2 TBX3 TEAD1 TESPA1 TEX35 TFEC TM4SF20 TMEM171 TMEM41B TMEM51 TMEM88 TNFSF18 TNR TREH TRIM17 TRPC5 TXNDC8 UBL7 UBN1 UCN3 UCP1 UPK3A
UTP18 VAMP7 VAX2 WSB2 YPEL1 ZAR1 ZNF121 ZNF223 ZNF831
